Gene set: BRD-K42500029_-666_MCF7_24.0_h_10.0_um
Species: Homo sapiens
Database: Harmonizome dataset LINCS L1000 CMAP Signatures of Differentially Expressed Genes for Small Molecules
Set type: small molecule perturbation
Association: gene-small molecule associations by differential expression of gene following small molecule perturbation
Measurement: gene expression by L1000 assay

Increased expression (12):
- 1060P11.3
- AKR1C3 (aldo-keto reductase family 1 member C3)
- BGN (biglycan)
- CD99 (CD99 molecule (Xg blood group))
- DDIT4 (DNA damage inducible transcript 4)
- FRY (FRY microtubule binding protein)
- GALNT14 (polypeptide N-acetylgalactosaminyltransferase 14)
- ITGB5 (integrin subunit beta 5)
- PDZK1 (PDZ domain containing 1)
- PHGDH (phosphoglycerate dehydrogenase)
- SPON2 (spondin 2)
- TLR4 (toll like receptor 4)

Decreased expression (11):
C6orf62, C7, DLD, FOLR1, IGL, KCNK1, MT1X, NR2F1, NR4A2, ODC1, PEG10
